Organism: Rattus norvegicus
Source: Enrichr library DrugMatrix
Set type: genes differentially expressed in rat or human cells and tissues after a compound
Resource: https://ntp.niehs.nih.gov/drugmatrix/

Up-regulated or higher (274):
Net1, Cxcl1, Selenop, Nap1l4, Tubb4b, Dapk1, Tusc3, Cyp51, Akap4, Vps51, Tsc22d1, Adh1c, Rps8, Eif3h, Ube2g2, Gabrr3, Serping1, C17h6orf62-ps1, Sqor, Fmo3, Akr1d1, UGT1A6, Emc3, Me1, Uqcrc2,
Tfrc, Sult2a1, Slc25a25, Mif, Uso1, Pts, Tram1, Hspb8, Tnfrsf1a, Hspa8, Peli1, Lurap1l, Gys2, Psmd5, Ppcs, Mocs1, Gclc, Acta2, Chdh, Ugdh, Cdo1, Inhbe, Prodh1, Tacr1, Crybb1,
Smad5, Psmd4, Sult1e1, Aifm1, Akr1c14, Cyp1a2, Capn15, Comt, Pck1, Hmgcr, Psmd6, Zc3h15-ps3, Asic3, Cyp2e1, Katnbl1, Stat3, Slc38a4, Med1, Pah, Gne, Upp1, Hhex, Gls2, Akr7a3, Rps5,
Atp5f1a, Nit1, Rpl6, Nrbp2, Fgb, Cltc, Tnfsf12, Glod5, Perp, Popdc2, Spon2, Cyp3a18, Acsl4, Vmp1, Kcna2, Rbm39, Slc38a2, Paics, Nudt4, Tat, Gc, Hmox1, Gclm, Fam120a, Btg2,
Pyroxd2, Ppp1r3c, Dusp2, Zfp36l1, Tspan31, Adra2b, Myd88, Sult1b1, Larp4b, Rrp7a, Rpl32, Acadl, Cyp2c6, Ubqln1, Nlgn2, Sdhb, Slco2b1, Serpina3n, Fbl, Adora3, Ghdc, Atp5f1c, Alas1, Srxn1, Psmb4,
Pgap6, Pgam1, Gch1, Atp5mc3, Vdac3, Rpl29, Lman1, Hsd17b10, Mgat3, Banf1, Aldh3a2, Ccng1, Dus1l, Srsf5, Gstp1, Serpini2, Pklr, Ece1, Shmt2, Pcbp1, Sephs2, Nupr1, Rpsa, Enpp3, Tmed2,
Rai14, Rps17, Selenbp1, Rpl23, Pecr, Arg1, Mgst1, Ftcd, Tardbp, Lamp1, Mat1a, Eef1b2, Papss1, Akr1b15, Mfsd2a, Prkd3, Tollip, Otc, Retreg1, Pgrmc1, Cand1, Sod1, Trnt1, Cavin3, Reep6,
Pld2, Fh, Pon1, Sdcbp, Pabir1, Fth1, Myh9, Slc40a1, Nqo1, Tmem150a, Fabp1, Oaf, Mrps35, Gsta3, Ppp2cb, Rbm8a, Fbxw5, Gpat4, Uox, Klf6, Trap1, Minpp1, Eif2s1, Atp5mc1, Tsku,
Sdf4, Acox1, Ppp2ca, Fbp1, Ces1c, Upb1, Cdv3l1, Rnase4, Nptxr, Yars1, Pbld1, Rida, Hmga2, Gstt3, Tnf, Ndufv2, Npm1, Hspa5, Pxmp2, Aox1, Pigr, Tm9sf2, Alb, Adhfe1, Rps6,
Rps3a, Fahd2a, Hnrnpf, Faap24, Rps11, Nsun2, Kti12, Rpl39, Herpud1, Kdelr2, Cfi, Fetub, Lcat, Akr1a1, Cbs, Ssr3, Alpk3, Hrg, Cyp3a23-3a1, Gbe1, Cox7b, Rnf103, Id2, Mtarc2, Apoa5,
Ccdc47, Sult1a1, C3, G6pc1, Psmc4, Immt, Ephx1, Mgat2, Lipc, Ctsl, Uqcrh, Vps33b, Etfb, Ifrd1, Manf, Cyp7a1, Mrps5, Scp2, Dnajc3, Os9, Aldh6a1, Psmb3, Serpina10, Bkgd

Down-regulated or lower (326):
Cideb, Serpina3c, Srp72, Avpr1a, Arf5, Mpst, Slc6a13, Enpp2, Nfe2l2, Ccl6, Rab38, Itih4, Dhrs1, Aif1, Kdelr1, Amacr, HSD3B, Sar1b, Tmem97, Rbis, Clpx, Stard10, Pnp, Alad, Mrps12,
Phpt1, Mrps24, Gsta2, Hacl1, G0s2, Map2k5, Ei24, Rab11a, Aadac, C4bpb, Cyp17a1, Dpys, Cops4, Orm1, Slc25a20, Cth, Haao, Acad8, Cd63, Selenow, Fabp7, Psma6, Fcna, Lamtor4, Micos10,
Gadd45gip1, Ndufs7, Ugt2b15, Polr2g, Ctsc, Mbl1, Tbca, Tmed9, Slc2a2, Ephx2, Mtch2, LOC120101643, Cdip1, Slc10a1, Rnpep, Ypel3, Prodh2, C1qb, Ube2r2, Dcxr, Slc22a18, Dnase1l3, Mrpl18, Cib2, Psmg1,
Alas2, Nme2, Phb2, Adtrp, Clu, Mrps7, C9, Hsd3b7, Rbp1, Dgat2, Tmem218, Ntmt1, Nrep, Igfbp3, Cd302, Timm23, H1f0, Babam2, C4bpa, Atp6v0b, Atp5pb, Msmo1, Nipsnap1, Cox14, Acsl1,
Dio1, Lsr, Pdia3, Tmem14c, Naxe, Apoa1, Txnip, Hoga1, Slco1a1, Cela1, Dab2ip, Rnls, Spp2, Tmt1a, Glyatl2, Gjb1, Nr1h4, Grpel1, Retsat, Nme3, Psme1, Vps25, Polg2, Ndufa3, Cib1,
Fads2, Tceal9, Dram2, Ahcy, Ndufb11, Anapc5, Pex19, RGD1565157, Cdc42, Btbd2, Txndc15, Nnt, Sdhd, Pdia5, Prelid1, Tmem256, Atp5po, Baat, Wfdc2, Slc38a3, Cdc50a, Cept1, Acadvl, Serpina3m, Rps20,
Rnf128, Yipf1, Jade1, Bsg, Dmac1, Pmvk, Sdf2l1, Tmed7, Mtarc1, Psma5, Rpl18, C2, Cyp2a2, Gamt, Eci3, Pemt, Rpl12, Cmpk1, Atp5f1d, Cstb, Nedd8, Bzw1, Pdcd6ip, Crem, Dnpep,
Urah, Hp, Klkb1, Dek, Tmem205, Gckr, Slc25a30, Psma2, Hao2, Reln, Ndufb8, Apoc1, Plau, Mrpl16, Idh3g, Papolb, Serpind1, Lias, Cisd1, Ces1e, Dhtkd1, Nedd4, Tmed10, Tyrobp, Dhrs3,
Csrp1, Mrps16, Rcl1, Slc22a7, Rarres2, Isca2, Mrps33, Mrps25, Cyp2c11, Vps29, Emc10, RGD1561181, Lrrc42, Stt3b, Iah1, Vtn, Agxt2, Acaa2, Timm10, Ube2l6, Fcgrt, Ufsp2, Mcee, Lamp2, RT1-Da,
Gnmt, Selenof, SULT1C1, Hsbp1, Cmc1, Abhd14b, Csad, Ca5a, Ubl4a, Lamtor1, Nsdhl, Kynu, Sc5d, S100a16, C5l1, Txn1, Plg, Tmem50a, Sparc, Timm8a1, Ciao2a, Rdh11, Copz1, Stac3, Masp2,
Pfdn5, Qprt, Hsd17b6, Tmem176a, Prph, Ncl-ps1, Rpl10a, Rcbtb2, Desi2, Ddc, Hcfc1r1, Ldhal1, Slc27a2, Asgr1, C18h18orf32, St3gal6, Xylb, Mrpl14, Hsd17b2, Pdia4, Proc, Apoe, Ppp2r1b, Cd14, Unc50,
Echdc1, RGD1564906, Hacd2, Bckdhb, Psmb7, Adi1, Atp5mc2, Naxd, Mrpl15, Uqcc2, Stmp1, Gucy1b2, Sub1, Fmo1, Cd1d1, Erp29, Mdh2, Ca3, Dnajc15, Glul, Psmb10, Bri3, Apoa2, Swi5, Prdx1,
Cyp2c22, Pfdn1, Mrpl9, Ppp1cb, Hmgcs1, Rps10, Apcs, Crym, Mrpl53, Fads1, Fkbp11, Zfand6, Cbr4, Ang, Mrfap1, Prdx4, Azgp1, Tnfrsf9, Mgat4b, Use1, Tmem223, Prdx2, Carhsp1, Hpn, Churc1,
Cxcl12

Set: Allyl Alcohol-25 mg/kg in Saline-Rat-Liver-0.25d
